# CRCGN012_HEPG2_24H:N03

Organism: Homo sapiens
Source: Harmonizome dataset Carcinogenome Chemical Perturbation Carcinogenicity Signatures
Set type: small molecule perturbation
Association: gene-small molecule perturbation associations by differential expression of gene following small molecule perturbation
Measurement: gene expression by L1000 assay

1,2-dibromoethane 9.8 um perturbation at 24 h in HEPG2 (Carcinogenome)

Increased expression (21):
INPP4B, ADRB2, DYNLT3, CSK, ABCC5, DYRK3, EPN2, PRR15L, ADGRE5, AMDHD2, PPARG, SUV39H1, CEP57, ABHD4, PLS1, ABHD6, TBXA2R, SFTPB, NUDT9, ATL2, LPAR2

Decreased expression (22):
- IARS2 (isoleucyl-tRNA synthetase 2, mitochondrial)
- ADI1 (acireductone dioxygenase 1)
- CDKN1B (cyclin dependent kinase inhibitor 1B)
- DHRS7 (dehydrogenase/reductase 7)
- PRPF4 (pre-mRNA splicing tri-snRNP complex factor PRPF4)
- KDM3A (lysine demethylase 3A)
- TARBP1 (tRNA guanosine 2 -O-methyltransferase TARBP1)
- YTHDF1 (YTH N6-methyladenosine RNA binding protein F1)
- HSD17B11 (hydroxysteroid 17-beta dehydrogenase 11)
- MAPK13 (mitogen-activated protein kinase 13)
- HERPUD1 (homocysteine inducible ER protein with ubiquitin like domain 1)
- CCNB2 (cyclin B2)
- RPN1 (ribophorin I)
- CNDP2 (carnosine dipeptidase 2)
- LOC124907782 (dual specificity protein phosphatase 22)
- C2CD5 (C2 calcium dependent domain containing 5)
- LDHD (lactate dehydrogenase D)
- DNAJA3 (DnaJ heat shock protein family (Hsp40) member A3)
- FGFR4 (fibroblast growth factor receptor 4)
- FBXO7 (F-box protein 7)
- TM9SF3 (transmembrane 9 superfamily member 3)
- MVP (major vault protein)
